Gene list: LJP009 PC3 24H-MLN-8054-10
Species: Homo sapiens
Database: Enrichr library LINCS L1000 Chem Pert
Set type: genes differentially expressed after treatment with a drug or compound
Resource: https://clue.io/

Up-regulated or higher (40):
ADGRG6, AOC1, AQP3, BCL3, BIRC3, CD9, DDIT4, DNAJC6, FGFR3, GRWD1, H2AC6, H2BC12, H2BC5, HBB, HERC6, HOXA5, IER5, IFI6, IL1B, IL6, ISG15, MAN2A1, MXRA7, NIBAN1, NRIP1,
PTGS2, RAB9A, SCD, SDC4, SH3YL1, SLC2A1, SLC38A1, SLC39A8, SQLE, STC2, TIPARP, TNFAIP3, TNS3, UBQLN2, YWHAB

Down-regulated or lower (32):
AKAP12, ALDH1A1, CCN2, CD200, CEACAM1, CEACAM5, COL3A1, DUSP22, EFEMP1, GABRP, GMDS, GPX1, GULP1, HOXC6, HSPD1, IGFBP3, IGL, KRT15, LUM, MGP, MMP12, OSBPL10, PDLIM3, POSTN, ROPN1B,
RPL10, SERPINB5, SERPINE1, SLC47A1, TCF7L2, VPREB3, ZDHHC6
